Silenced gene: TBC1D10B
Species: Homo sapiens
Database: CM4AI KOLF21J CRISPRi Gene Perturbation Atlas, Harmonizome

Up-regulated genes (236):
CNGB3, TYR, ACSL1, STMND1, NOX1, CALR3, HPGDS, ACTL8, MAPK8IP2, SLC17A3, UBE2L5, OC90, FOLR1, VN1R2, TMEM255A, MORN5, RNF17, MEIS1, ELOVL3, SCGB3A1, PRG2, CIMAP1D, PANK2, SRR, ASB17,
APOC4, ZFP3, TSPAN8, OR52N2, SLC22A9, HCRT, ATP5MGL, CLDN14, DSC1, FOXQ1, SZT2, SGCA, TLR8, OR2A25, MARCOL, SPATA31C2, B4GALNT1, CA6, MAP3K19, UTS2, TMEM164, AMBP, POLR2J2, NHERF4, TSHZ1,
SLC25A47, CLEC4E, OR52E4, ACKR2, TEX26, CCDC197, STARD6, SNAPC1, IP6K2, FYB1, NPSR1, MYL5, EPHA10, CHRM4, SYCP1, USP12, SIGLEC16, C20orf144, OOSP3, CXCR4, SLC18B1, ST6GALNAC1, ACRV1, NLRP9, HAO2,
HRH1, PPP1R27, SLC66A1, KCNA6, SPINK9, SUN3, CTCFL, WWOX, SLC6A1, ALOX15, ACSM1, EPCAM, DRC5, ADAMDEC1, CD160, RNF169, MYH3, MYL7, FGF4, NRSN1, POLE, IFNK, MYH7B, PCDHGA4, AHRR,
TERT, FGL2, SLC10A6, TMPRSS11D, PRB1, HNF1A, DNTT, RIIAD1, CHLSN, B3GALNT2, ICAM2, SOSTDC1, PRH2, MIS18A, NIM1K, SPAG9, LY6E, ENDOU, SHTN1, IFI16, MOV10L1, BFSP2, GJB5, ISLR2, C1orf105,
CYP17A1, PTK6, GOLGA6D, EVC2, ZFHX3, KATNB1, GML, AMIGO1, PBXIP1, MS4A13, COL6A2, OR56B4, SLC5A11, PLEK2, TSLP, PIN1, TDRD6, PATE1, FPR1, PRG4, CEND1, HHEX, MS4A12, PRSS57, SRGAP3,
TMC8, PLA2G4C, H4C9, DMRTC1B, MRLN, ZCWPW1, CLXN, CYP2C19, PRRG4, OR10A5, DDX17, OR56B2, KRTAP10-7, AQP7, DSG4, RGR, ANKRD36B, KIF26B, ARL14EPL, MEIG1, TAF7L, IL36G, COX17, POLR1A, CHD5,
MINK1, GSTO2, CELF3, AQP6, PTPN20, CD79A, NUCLEOLIN, WNT7B, LOC122526780, ZMYND10, PLA2G3, CRYBB2, IRGM, COXFA4L2, C1QTNF1, PLIN1, ACO2, ATP2B3, KLHL1, ARMH2, HTR1E, NOX3, C1orf56, GRAP2, ARL5C,
WNT3A, TTLL13, FRMD3, KCNJ4, CLEC14A, VSIG10L2, NCMAP, HELZ2, ANKRD55, MINDY4B, PTPN22, DNAJC5G, FABP1, PROX2, TEX19, PHF19, CTSF, MMP20, TRADD, AKR1C2, SLC46A2, FAM186B, ZNF615, CFB, SLC37A2,
ATXN7L2, SLCO1C1, MAG, CCN6, KLRK1, DNAJC28, CYP2J2, ATMIN, CIDEA, CEACAM8, SMARCE1
